# CPC004 VCAP 6H-penicillin g potassium-10.0

Organism: Homo sapiens
Source: Enrichr library LINCS L1000 Chem Pert
Set type: genes differentially expressed after treatment with a drug or compound
Resource: https://clue.io/

Up-regulated or higher (15):
CGGBP1, APOB, ASMT, RALA, DSP, CLN3, IFNA2, ZXDC, ZXDB, REX1BD, DUSP7, FEZ2, CCDC144A, PLS1, GATA3

Down-regulated or lower (26):
ACTG1 ANK2 APBA1 B4GALT7 CHMP3 COL4A3 COMMD8 DKFZP434A062 DTX2 FBXL6 IDS IFT74 KCNMA1 KIAA0509 MATCAP2 MPZL1 MTCL1 NPR1 OR10J1 PCLAF POU4F2 RADX REEP4 ZNF821 ZNF83
ZNF862
